# lynestrenol

Organism: Homo sapiens
Source: Harmonizome dataset LINCS L1000 CMAP Chemical Perturbation Consensus Signatures
Set type: small molecule perturbation
Association: gene-small molecule associations by differential expression of gene following small molecule perturbation
Measurement: gene expression by L1000 assay

Increased expression (10):
GLI2, PRKCH, HDAC6, AOC3, RHOBTB1, ECHDC3, EBF2, CAND2, RGL1, CNPPD1

Decreased expression (6):
- CSRP1 (cysteine and glycine rich protein 1)
- STUB1 (STIP1 homology and U-box containing protein 1)
- SLC5A6 (solute carrier family 5 member 6)
- CCR6 (C-C motif chemokine receptor 6)
- SCN1A (sodium voltage-gated channel alpha subunit 1)
- BFSP2 (beaded filament structural protein 2)
